# Perturb_1236_KD_RBMX_SRP033393

Organism: Homo sapiens
Source: Harmonizome dataset PerturbAtlas Signatures of Differentially Expressed Genes for Gene Perturbations
Set type: gene perturbation
Association: gene-gene perturbation associations by differential expression of gene A following perturbation of gene B
Measurement: gene expression by RNA-seq

KD perturbation targeting RBMX in B-cells lymphoblastoid GM19238 cell line (Study accession: SRP033393) (PerturbAtlas)

Increased expression (60):
- AKAP3 (A-kinase anchoring protein 3)
- KCNA3 (potassium voltage-gated channel subfamily A member 3)
- ZBED8 (zinc finger BED-type containing 8)
- IL19 (interleukin 19)
- MAB21L3 (mab-21 like 3)
- USP6 (ubiquitin specific peptidase 6)
- H2BC21 (H2B clustered histone 21)
- ZNF654 (zinc finger protein 654)
- KLLN (killin, p53 regulated DNA replication inhibitor)
- TMSB15A (thymosin beta 15A)
- ZBTB20 (zinc finger and BTB domain containing 20)
- BBS10 (Bardet-Biedl syndrome 10)
- H2BC5 (H2B clustered histone 5)
- ZNF563 (zinc finger protein 563)
- SLAMF6 (SLAM family member 6)
- DGAT2L6 (diacylglycerol O-acyltransferase 2 like 6)
- DYRK3 (dual specificity tyrosine phosphorylation regulated kinase 3)
- ZNF229 (zinc finger protein 229)
- SLFN12 (schlafen family member 12)
- SPON1 (spondin 1)
- TSPYL4 (TSPY like 4)
- ZNF221 (zinc finger protein 221)
- CEP19 (centrosomal protein 19)
- TIPE2 (TNF alpha induced protein 8 like 2)
- EDA2R (ectodysplasin A2 receptor)
- SLC46A3 (solute carrier family 46 member 3)
- TMOD1 (tropomodulin 1)
- PIGM (phosphatidylinositol glycan anchor biosynthesis class M)
- SPRYD4 (SPRY domain containing 4)
- ASTN2 (astrotactin 2)
- PEDS1 (plasmanylethanolamine desaturase 1)
- PPP1R36 (protein phosphatase 1 regulatory subunit 36)
- DARS2 (aspartyl-tRNA synthetase 2, mitochondrial)
- H2BC15 (H2B clustered histone 15)
- ZNF470 (zinc finger protein 470)
- H3C1 (H3 clustered histone 1)
- CXXC4 (CXXC finger protein 4)
- EPM2AIP1 (EPM2A interacting protein 1)
- ERI2 (ERI1 exoribonuclease family member 2)
- SLC20A1 (solute carrier family 20 member 1)
- MGME1 (mitochondrial genome maintenance exonuclease 1)
- MAGEF1 (MAGE family member F1)
- LYRM7 (LYR motif containing 7)
- IGF1 (insulin like growth factor 1)
- ARHGEF37 (Rho guanine nucleotide exchange factor 37)
- CXCL9 (C-X-C motif chemokine ligand 9)
- THAP2 (THAP domain containing 2)
- H4C9 (H4 clustered histone 9)
- ZNF770 (zinc finger protein 770)
- PSTPIP2 (proline-serine-threonine phosphatase interacting protein 2)
- LY75 (lymphocyte antigen 75)
- HEATR5A (HEAT repeat containing 5A)
- SPATS2 (spermatogenesis associated serine rich 2)
- LDHAL6B (lactate dehydrogenase A like 6B)
- PANK1 (pantothenate kinase 1)
- TBC1D8 (TBC1 domain family member 8)
- TRIM22 (tripartite motif containing 22)
- NBEAL1 (neurobeachin like 1)
- ZNF79 (zinc finger protein 79)
- OPN3 (opsin 3)

Decreased expression (100):
OXSR1, SYK, RBMX, RBMXL1, SRD5A1, DAPK2, KNL1, ZBTB26, FAM120C, ETAA1, DNAJC5B, SLC12A3, ANP32B, KDM4D, SLC25A24, NECTIN3, ZNF836, LMF1, RFC5, TMEM45A, CHML, ZNF493, FSD1L, PIGZ, PM20D1,
ANO6, ZC4H2, IFT56, DHRSX, PARVG, KLHL23, ZNF117, UQCRC2, DPYSL4, RAB9B, TTC13, SGO2, CD38, ZNF586, TMEM200A, TSC22D3, SELENOO, ARG2, SGCB, ZAP70, SLC67A1, TEX15, PHGDH, PMS1, FKBP9,
FOSB, ARMC5, GNB1L, SPIDR, NSMAF, ERCC8, EPHX2, UBXN4, ZNF268, ACSS2, CPNE7, FOS, PCIF1, PRORP, E2F2, TRAPPC12, NDRG1, METTL22, RAB22A, RRAD, GOLM2, MKKS, ALOX5, LBH, NUDT19,
SCD, ACSF2, STS, FAAH2, HEXD, EMID1, TMEM143, VPREB3, ERMN, PODXL2, HES6, RRAGB, SPAG4, CDKN2D, UBOX5, TBXAS1, CD300LB, PARVB, ACOX3, ASPH, PACS2, TBCD, DDIT4L, MYADM, SLC6A8
